Set: Entrectinib_Hs 766T
Species: Homo sapiens
Database: Harmonizome dataset Tahoe Therapeutics Tahoe 100M Perturbation Atlas
Description: Entrectinib perturbation in Hs 766T cell line (Tahoe Therapeutics)
Set type: drug perturbation
Association: gene-drug perturbation associations by differential expression of gene following drug perturbation
Measurement: gene expression by RNA-seq

Increased expression (100):
- PALM2AKAP2 (PALM2 and AKAP2 fusion)
- ST3GAL6 (ST3 beta-galactoside alpha-2,3-sialyltransferase 6)
- IL1RAPL1 (interleukin 1 receptor accessory protein like 1)
- FOXO1 (forkhead box O1)
- OSMR (oncostatin M receptor)
- ITGA2 (integrin subunit alpha 2)
- BCAR3 (BCAR3 adaptor protein, NSP family member)
- CD55 (CD55 molecule (Cromer blood group))
- PHLDB2 (pleckstrin homology like domain family B member 2)
- FLNB (filamin B)
- NRIP1 (nuclear receptor interacting protein 1)
- RIN2 (Ras and Rab interactor 2)
- DOCK5 (dedicator of cytokinesis 5)
- PRELID2 (PRELI domain containing 2)
- EFNA5 (ephrin A5)
- MTSS1 (MTSS I-BAR domain containing 1)
- BCL2L1 (BCL2 like 1)
- CEMIP (cell migration inducing hyaluronidase 1)
- SLC35F3 (solute carrier family 35 member F3)
- PDE4D (phosphodiesterase 4D)
- LUZP1 (leucine zipper protein 1)
- VCL (vinculin)
- BMAL2 (basic helix-loop-helix ARNT like 2)
- RASAL2 (RAS protein activator like 2)
- LDLR (low density lipoprotein receptor)
- PDLIM5 (PDZ and LIM domain 5)
- CAPRIN2 (caprin family member 2)
- SMYD3 (SET and MYND domain containing 3)
- MECOM (MDS1 and EVI1 complex locus)
- THSD4 (thrombospondin type 1 domain containing 4)
- DPYD (dihydropyrimidine dehydrogenase)
- RAD51B (RAD51 paralog B)
- CDH11 (cadherin 11)
- NTSR1 (neurotensin receptor 1)
- SLC45A4 (solute carrier family 45 member 4)
- CDK6 (cyclin dependent kinase 6)
- FNIP1 (folliculin interacting protein 1)
- DDX60L (DExD/H-box 60 like)
- LAMC2 (laminin subunit gamma 2)
- SMAD3 (SMAD family member 3)
- FOXP1 (forkhead box P1)
- SETX (senataxin)
- SEPTIN9 (septin 9)
- ZC3H12C (zinc finger CCCH-type containing 12C)
- MICAL2 (microtubule associated monooxygenase, calponin and LIM domain containing 2)
- ARHGAP21 (Rho GTPase activating protein 21)
- BLCAP (BLCAP apoptosis inducing factor)
- IMMP2L (inner mitochondrial membrane peptidase subunit 2)
- PLEC (plectin)
- EXOC4 (exocyst complex component 4)
- HSD17B2 (hydroxysteroid 17-beta dehydrogenase 2)
- DCBLD2 (discoidin, CUB and LCCL domain containing 2)
- MCL1 (MCL1 apoptosis regulator, BCL2 family member)
- AOPEP (aminopeptidase O (putative))
- IL6ST (interleukin 6 cytokine family signal transducer)
- ACSS2 (acyl-CoA synthetase short chain family member 2)
- ATM (ATM serine/threonine kinase)
- MBNL1 (muscleblind like splicing regulator 1)
- EXOC6B (exocyst complex component 6B)
- ANTXR2 (ANTXR cell adhesion molecule 2)
- DUSP4 (dual specificity phosphatase 4)
- EGFR (epidermal growth factor receptor)
- DDAH1 (dimethylarginine dimethylaminohydrolase 1)
- RAI14 (retinoic acid induced 14)
- FRMD5 (FERM domain containing 5)
- NEK7 (NIMA related kinase 7)
- KIAA0040 (KIAA0040)
- NDE1 (nudE neurodevelopment protein 1)
- IQCJ-SCHIP1 (IQCJ-SCHIP1 readthrough)
- SOX13 (SRY-box transcription factor 13)
- MAML2 (mastermind like transcriptional coactivator 2)
- KLF12 (KLF transcription factor 12)
- NPC1 (NPC intracellular cholesterol transporter 1)
- TBC1D8 (TBC1 domain family member 8)
- HMGA2 (high mobility group AT-hook 2)
- EXT1 (exostosin glycosyltransferase 1)
- CAPN2 (calpain 2)
- METTL15 (methyltransferase 15, mitochondrial 12S rRNA N4-cytidine)
- TENM4 (teneurin transmembrane protein 4)
- AHNAK2 (AHNAK nucleoprotein 2)
- ATXN1 (ataxin 1)
- AMOTL1 (angiomotin like 1)
- KIAA1217 (KIAA1217)
- ARHGAP23 (Rho GTPase activating protein 23)
- BRIP1 (BRCA1 interacting DNA helicase 1)
- DOCK4 (dedicator of cytokinesis 4)
- SLC38A2 (solute carrier family 38 member 2)
- CNTNAP3 (contactin associated protein family member 3)
- ASAP2 (ArfGAP with SH3 domain, ankyrin repeat and PH domain 2)
- C4BPB (complement component 4 binding protein beta)
- HIVEP1 (HIVEP zinc finger 1)
- SHB (SH2 domain containing adaptor protein B)
- MACF1 (microtubule actin crosslinking factor 1)
- STK10 (serine/threonine kinase 10)
- CREB1 (cAMP responsive element binding protein 1)
- SVIL (supervillin)
- FER (FER tyrosine kinase)
- AHNAK (AHNAK nucleoprotein)
- VPS13B (vacuolar protein sorting 13 homolog B)
- MEGF6 (multiple EGF like domains 6)

Decreased expression (100):
GAPDH NDRG1 HSP90B1 PTMA ENO1 TRIO RPS6 LDHA ERO1A MEF2A PGK1 S100A10 RPS8 B2M ANXA1 TMSB10 MT2A LOC112694756 PKM RPS21 LMNA DSTN PPDPF RPLP1 GOLGA4
POTEF SQLE KRT17 RPL11 CAV1 RICTOR CANX ATP1B1 GNAS YBX1 HSPA5 S100A6 S100A9 IFITM3 RBPJ RPS13 RPL8 MARCKS MORF4L2 SPAG9 HSP90AB1 STC1 PDIA3 PLS3 RPL23
RPLP2 ANXA2 RPS3 RPS19 SLC2A1 DPM1 TIMP3 APLP2 LMAN1 CALR ESYT2 TAGLN2 RPLP0 MBNL2 ARID4B LGALS1 ITCH RPL27A HSPD1 FTL NAMPT RPL5 RACK1 RPS25 SRP54
GLYAT RPL12 NUCKS1 EZR P4HB RPL34 RPL19 ZNF292 ACBD3 P4HA1 RPL37 SEPTIN7 S100A2 RPL35A MT1X NPEPPS HSPG2 COPA PDIA6 SH3BGRL3 YWHAB MXI1 SERPINE1 RPS12 RPS14
